# Methoprene-Acid

Organism: Homo sapiens
Source: Enrichr library LINCS L1000 Chem Pert Consensus Sigs
Set type: genes differentially expressed after treatment with a drug or compound
Resource: https://maayanlab.cloud/sigcom-lincs/#/Download

Up-regulated or higher (247):
GSTP1, ZDHHC6, CYC1, SOD3, PLS3, FBN2, NUSAP1, HEATR1, TMEM243, SLC12A2, ADCY1, DSG3, TMEM168, TMEM126B, CALM3, CKAP2, KCNK1, SERPINB5, BASP1, CHSY1, PI3, PTGES, SCAND1, CDC42SE1, LDOC1,
LRIG1, KRT81, SHB, NEFM, JADE1, TRIM29, CD53, SHC1, JCHAIN, LTB, TSEN34, CA12, ITGAX, TMT1A, PRC1, ADNP, SDC2, NTS, RSL24D1, TLR4, LEPR, ABCA3, GOLGA8A, SLC20A1, IDE,
SLCO4A1, AXIN1, ACAT2, TMEM176A, RND3, GJA1, PFKFB3, TRIB2, TMX1, WFDC2, NRN1, NPY1R, NDP, VTCN1, MRPS12, KIF14, SPTBN1, ZBTB18, IGFBP5, S100A9, SERPINB4, BPIFA1, IKZF1, G3BP1, EFNA5,
LY75, TSC22D1, MBOAT7, SLPI, MMP9, GPI, CXCL9, SINHCAF, GIMAP4, PPP1R16B, IER3IP1, MECOM, MAGEA3, SLC39A6, SLC2A5, BCL10, CCL19, SERPINB3, RARRES1, FOXG1, IRS2, IRF4, TCL1A, KHDRBS3, TCN1,
SLC7A7, VEGFA, IGFBP2, ASXL2, SNRNP25, SMAD7, BCL11A, MUC4, NRIP1, CA2, RGS4, HACL2, CXCL13, RIPOR2, PGAM1, HES1, PLAT, ADAMDEC1, OGFRL1, FABP5, S100A8, PPL, VPS72, TGM2, CHST1,
EXOSC4, PRKX, CDK14, INA, ADD3, PER2, THBD, PFKM, PDE2A, STEAP3, MKI67, PTPRK, ACTG2, TRIP6, TMX4, PPIP5K2, SATB2, UFM1, PTGER3, XYLT1, AIM2, PLAGL1, TMBIM4, CD27, UBE2S,
POLR2I, ASS1, IPO13, UQCRC2, SPP1, CPM, YWHAE, GABRP, NEO1, GZMA, CCNF, CHI3L1, TUBB6, IRF8, NES, HOXB7, KIF20A, SEMA3F, CHRM3, CCNB1, RPL10, COMMD8, CHAC1, ATMIN, LXN,
MRTFB, GAS6, VPREB3, BCAT1, GMFB, CKS2, POU2AF1, GZMB, PRKAR2B, ADAMTS1, DNASE1L3, OIP5, NELL1, CGA, HLA-DRB1, CSRP2, MKNK1, TBL1XR1, SUSD4, STC1, PAX5, ITGA8, PDLIM4, CENPE, CNN1,
PLA2G2D, SMYD2, PTN, ILK, PTGS2, CTBP2, ACTC1, VSNL1, TP53BP2, PPP1R1A, DCUN1D1, OLFM1, RASL10A, NNMT, SPRY2, CXCL1, KRT14, GFOD1, NGRN, ALG5, KRT5, TPBG, SMCO4, TNC, CRABP2,
PLK1, PUF60, RAB13, NREP, HDGFL3, CFD, ADAM19, SLC17A7, KRT17, STUB1, MAGEA6, RTL8C, FZD6, REG1A, MEF2C, KCNMB1, KLHDC2, ACVR1B, SLC29A1, CAMK2A, SFRP1, PTEN

Down-regulated or lower (244):
TAC1, TPPP3, COL15A1, MX2, CCN1, CDS1, PLK2, IGF2BP3, HERC5, IGF1, IFI6, NR4A1, DNM3, MYH10, TFDP2, SLC2A10, PTPRN2, ALCAM, BRINP3, IRF7, F2R, ZFPM2, ZFP36L1, LSM5, FOS,
ATP5F1E, RASSF2, SAMD9, RPS4Y1, TSPAN8, BMP7, FGG, TBC1D31, BEX4, BCL11B, APOA1, MTTP, AQP3, PHYH, IFI44, GPM6A, BHLHE41, EGR4, EPHX1, FBLN2, ERBIN, KCND2, OGN, AZGP1, TIMP3,
CDKN1A, ANXA5, IFI35, GREB1, GNAI1, TGFA, ADGRG6, KDELR3, HOPX, MXRA5, ACE2, PLBD1, NR4A2, DHRS2, GNAS, PDPK1, CLIC3, ABCB1, CDR2L, SPOCK2, PDGFC, DLC1, ANXA1, MYO1D, P4HB,
PXDC1, ZSCAN18, S100A10, SCG2, GPC3, OAS2, EPYC, SFRP4, MX1, LRRC15, CPA3, MAN2A1, PCSK1N, SELENOP, PEG3, CPE, MAPK1, RPS25, COL10A1, DKK3, OAS1, RBP1, F2RL1, KLHL23, PLIN2,
ALDH1A1, NKX2-2, SV2C, NLGN4X, SYNJ2, ASPN, MAP9, AGR2, SLC4A4, CAVIN2, EGR1, EXPH5, PTCH1, TNNC1, SRC, THBS2, ZDHHC11, GPRASP1, SIDT2, FNBP1, HMGCS1, ABAT, TRIM36, CRISPLD2, SELENOW,
MYO6, P2RX4, RGS1, SCG5, PPP1R15A, CLIC4, PMP2, ANO1, HSD17B2, ARPP19, VWF, TUBB2A, WASHC4, AKR1B10, SPARC, RHOBTB3, FABP4, COL3A1, HMOX1, GALNT12, INAVA, CYP39A1, CD93, ZSCAN31, TALDO1,
MTUS1, LGALS1, OAS3, ITGA6, RSAD2, MSX1, DCN, FRZB, NFATC3, SAT1, SULT1A1, TF, ATF3, PLXDC1, TYROBP, SPAG16, BST2, KRT19, RGCC, FTH1, LPXN, CAP2, DAPK1, TGFBR2, ENPP1,
NEFH, COL5A2, BCAS1, TESC, B4GALT4, MBP, ABLIM1, EIF1AY, DLK1, FOSB, GSTT1, BAD, STAP2, GASK1B, PLP1, STXBP2, FNBP1L, RYBP, RGS10, PRKCZ, IFI27, ADO, ABCA8, AEBP1, DDIT3,
SCGB2A2, FKBP1B, ESRP2, CYTL1, SDCBP, MMP1, DKK1, CFI, TOX3, AFP, CHN2, DDX60, EPCAM, KLF6, DUSP5, EGR2, MORC4, TSPAN15, DDX42, COL14A1, COMP, IFIT1, REEP1, FAM120A, LGALS3BP,
APOA2, LAMP5, SLC16A4, UGT2A3, TCEAL2, APLP2, ALDH1A3, IQGAP2, SOX11, ISG15, FAM169A, GMDS, IFI44L, SEC31A, MARCKSL1, PLEKHB1, CDC14B, PLLP, USP18
